Set: POU2AF3
Species: Homo sapiens
Database: Harmonizome dataset CM4AI KOLF21J CRISPRi Gene Perturbation Atlas
Description: POU class 2 homeobox associating factor 3 (NCBI Entrez Gene Database, 120376)
Set type: gene perturbation
Association: gene-gene perturbation associations by differential expression of gene A following perturbation of gene B
Measurement: gene expression by RNA-seq

Increased expression (209):
OR2A1, FGL2, MUC1, TSGA13, PKP1, OR2B6, DEGS2, AFM, OSR2, WT1, CYP2E1, GNLY, FPR2, P2RY2, HNF4A, TSSK4, FAM187B, FGD2, SCG2, DUXB, IZUMO3, HBA1, FOXR1, PAX4, FSCN2,
LCN12, SPP2, OCM2, TTLL8, NEUROG2, OC90, MISP, GALR2, ZNF556, CYP4F12, TUBB8, GRIA2, DIRAS2, TNFSF10, MYCT1, MYOM2, RFPL2, FAM221B, CXCL2, C21orf140, OR2A2, PNMA6F, SPEM1, RHCG, RD3,
AMY1A, C20orf202, ADRB1, WNT16, XKR3, CATSPERH, GPX6, AVPR1B, CFAP97D2, MINDY4B, AKR1C8, SPEM2, CPLANE2, CIROP, CPHXL2, RAB6D, SPATS1, FAM107A, ACE2, TMEM119, CCR6, VSX2, TSGA10IP, NXPE1, ZBTB16,
IRF7, CLDN2, CCDC18, PRB4, WNT11, CBLN3, COX8C, LGSN, C1QL2, KLRF2, GZMK, AWAT2, SIM2, TMEM236, CATSPER1, PCDHA3, OR4D9, SERPINA6, KCNV1, LRCOL1, PMP2, DYTN, ITGB7, SLC40A1, SMYD1,
ITGB3, SCNN1B, PRSS57, ECM1, PTGDR, GPR61, CEACAM16, NUTM2D, KCNA2, TCEA3, MUC13, ISL2, C2CD4A, TRIM50, IL36R, MAMLD1, ISL1, CDH19, CAMK2A, CYP1A2, ANKRD61, HOPX, C8orf89, CXCR6, ARR3,
CHRNA1, MT1A, HHIPL2, UBXN10, CPN2, TM4SF1, DSPP, SUPT20HL1, CXorf58, SPDEF, SNAI2, LRRC24, OR6J1, STAP1, KIAA1755, CFP, SLC22A6, SLC36A3, ITGA8, AIPL1, MROH2A, RAB7B, RP1, LHX5, WFDC10A,
CTAGE8, CCDC166, TSPAN19, SERPINB7, SLX1A, MEIS1, PF4V1, SLC38A11, CLCN1, YIPF7, SIRT2, LRP3, ACKR3, NOXO1, VPS13B, R3HDM1, SIKE1, MEDAG, KCNG2, HAS1, CCDC160, DNAH1, KRTAP5-11, ITGA11, GCKR,
ZPBP, PKHD1L1, ST8SIA4, ABCA13, PLIN4, MMP11, RBPJ, MTUS2, PHF14, GEM, FAHD2B, CCDC91, PLAT, P4HA2, PROM2, ZNHIT1, TMEM184A, AGPAT3, B9D1, LPCAT3, LTBP3, EIF3I, CFAP47, DEUP1, COL19A1,
TUBA4B, MASP2, GATA4, WRAP53, AFDN, SGPP1, ZNF570, FBN2, TIMMDC1

Decreased expression (89):
- TENT5D (terminal nucleotidyltransferase 5D)
- SHE (Src homology 2 domain containing E)
- HES2 (hes family bHLH transcription factor 2)
- CCDC83 (coiled-coil domain containing 83)
- SOST (sclerostin)
- OR14A2 (olfactory receptor family 14 subfamily A member 2)
- CHRDL2 (chordin like 2)
- AMDHD1 (amidohydrolase domain containing 1)
- TICAM1 (TIR domain containing adaptor molecule 1)
- CHRM4 (cholinergic receptor muscarinic 4)
- KCNE2 (potassium voltage-gated channel subfamily E regulatory subunit 2)
- C8orf48 (chromosome 8 open reading frame 48)
- SPINK1 (serine peptidase inhibitor Kazal type 1)
- PIRT (phosphoinositide interacting regulator of transient receptor potential channels)
- PABPC1L2B (poly(A) binding protein cytoplasmic 1 like 2B)
- MIA (MIA SH3 domain containing)
- C10orf67 (chromosome 10 open reading frame 67)
- TUBA3D (tubulin alpha 3d)
- TBX20 (T-box transcription factor 20)
- ZNF99 (zinc finger protein 99)
- GJA5 (gap junction protein alpha 5)
- COLEC10 (collectin subfamily member 10)
- FZD1 (frizzled class receptor 1)
- IL40 (interleukin 40)
- CCNA1 (cyclin A1)
- FBP2 (fructose-bisphosphatase 2)
- ABCA9 (ATP binding cassette subfamily A member 9)
- SPEF1 (sperm flagellar and cilia associated 1)
- GRK7 (G protein-coupled receptor kinase 7)
- LY96 (lymphocyte antigen 96)
- TM4SF19 (transmembrane 4 L six family member 19)
- CCL25 (C-C motif chemokine ligand 25)
- CCL27 (C-C motif chemokine ligand 27)
- UTS2R (urotensin 2 receptor)
- GFI1B (growth factor independent 1B transcriptional repressor)
- ZNF92 (zinc finger protein 92)
- RNASE4 (ribonuclease A family member 4)
- ECI1 (enoyl-CoA delta isomerase 1)
- KCNJ11 (potassium inwardly rectifying channel subfamily J member 11)
- WNK4 (WNK lysine deficient protein kinase 4)
- TMEM164 (transmembrane protein 164)
- BMP8B (bone morphogenetic protein 8b)
- RUNDC3B (RUN domain containing 3B)
- NXN (nucleoredoxin)
- TIMM8A (translocase of inner mitochondrial membrane 8A)
- ZDHHC11 (zDHHC palmitoyltransferase 11)
- SREK1 (splicing regulatory glutamic acid and lysine rich protein 1)
- AMPD3 (adenosine monophosphate deaminase 3)
- LRGUK (leucine rich repeats and guanylate kinase domain containing)
- CDH11 (cadherin 11)
- CSTF3 (cleavage stimulation factor subunit 3)
- LIX1L (limb and CNS expressed 1 like)
- CCDC57 (coiled-coil domain containing 57)
- GPR82 (G protein-coupled receptor 82)
- DRC9 (dynein regulatory complex subunit 9)
- HAPSTR1 (HUWE1 associated protein modifying stress responses)
- MTNAP1 (mitochondrial nucleoid associated protein 1)
- ACAP2 (ArfGAP with coiled-coil, ankyrin repeat and PH domains 2)
- GKAP1 (G kinase anchoring protein 1)
- ELK4 (ETS transcription factor ELK4)
- YWHAG (tyrosine 3-monooxygenase/tryptophan 5-monooxygenase activation protein gamma)
- CAMKK2 (calcium/calmodulin dependent protein kinase kinase 2)
- RHOT2 (ras homolog family member T2)
- HNRNPU (heterogeneous nuclear ribonucleoprotein U)
- SLC41A1 (solute carrier family 41 member 1)
- REC114 (REC114 meiotic recombination protein)
- PIERCE2 (piercer of microtubule wall 2)
- USP30 (ubiquitin specific peptidase 30)
- ANXA1 (annexin A1)
- TMEM196 (transmembrane protein 196)
- VWA1 (von Willebrand factor A domain containing 1)
- FBXO32 (F-box protein 32)
- RASD1 (ras related dexamethasone induced 1)
- RSPH9 (radial spoke head component 9)
- CPED1 (cadherin like and PC-esterase domain containing 1)
- EVI2B (ecotropic viral integration site 2B)
- CCDC59 (coiled-coil domain containing 59)
- FNTA (farnesyltransferase, CAAX box, subunit alpha)
- PPT1 (palmitoyl-protein thioesterase 1)
- H2BC15 (H2B clustered histone 15)
- PRRT2 (proline rich transmembrane protein 2)
- GAREM1 (GRB2 associated regulator of MAPK1 subtype 1)
- PHLDB1 (pleckstrin homology like domain family B member 1)
- MTERF4 (mitochondrial transcription termination factor 4)
- PIERCE1 (piercer of microtubule wall 1)
- S1PR5 (sphingosine-1-phosphate receptor 5)
- CCDC121 (coiled-coil domain containing 121)
- SLC6A9 (solute carrier family 6 member 9)
- NRG3 (neuregulin 3)
